Organism: Mus musculus
Source: Enrichr library HDSigDB Mouse 2021
Set type: gene signatures collected for Huntington's disease research
Resource: https://www.hdinhd.org/

Genes (69):
Tmem267 Tmem44 Tmem74 Jpt2 Hspa8 Hmbs Mzt1 Mid1 Spink8 Invs Cyb5r4 Adamts3 Tlr1 Cbx7 Hsd17b7 Ccl28 Ppfibp1 Adgrl4 Nup35 Adhfe1 Ucp2 Lpar6 Stxbp4 Epm2a Ina
Abhd10 Tmed4 Ly6e Epm2aip1 Clmp Ccl3 Sigmar1 Pttg1 Hhipl1 Rbp1 Aldh7a1 Tpbg Tmem203 Ugcg Ociad2 Cryab Dzip1 Cfap54 Hmgcs2 Cdhr1 Fn1 Mlh1 Dctn3 Emp2 Fhit
Impg1 Hdhd3 Dock6 Il1rl2 Hjurp Crybg3 Bod1 Ccl19 Neto2 Nnt Tns1 Alad Srgn Ccdc141 Rpp25l Slc7a11 St3gal1 Acvrl1 Npl

Gene set: Genes Down-Regulated In Expression In Striatum Of 90 D HdhQ111 HD Mice With mGluR5 Null Background GSE50379
Study: GSE50379
